Organism: Homo sapiens
Source: Harmonizome dataset CM4AI KOLF21J CRISPRi Gene Perturbation Atlas
Set type: gene perturbation
Association: gene-gene perturbation associations by differential expression of gene A following perturbation of gene B
Measurement: gene expression by RNA-seq

Increased expression (219):
TEKT2, SPACDR, ABCA9, BHLHA9, PCDHA3, BNIP2, ENTPD3, PNMA5, RUNDC3B, PON1, PRKCA, TPBGL, NCCRP1, TLE6, IER5L, NTSR1, SLC22A14, GUCA1C, APIP, SLC5A7, NXPH4, CABP4, HEATR9, CPED1, HMGCLL1,
KLRK1, ENTHD1, SLC46A3, TNFRSF13B, SERPINA10, CFHR1, FAM167B, PIGZ, ADRB2, PCDHB7, SLC23A3, TRIM74, C11orf87, UBE2U, CXCL1, TRPV2, TRPV6, TRPV5, NOTUM, PTGER2, SSTR4, OPRL1, PAX7, SSTR1, TBX15,
AADACL4, DAPP1, CEP295NL, LILRB5, FOLR3, UCN3, ADH1B, MS4A14, SLC4A10, SPMAP2L, RTL5, FHIP1B, GBP4, FAM13C, DUSP8, ELOVL3, ASB11, KRT80, SRGN, PKD2L1, VXN, ELOA2, GLYATL1B, LOC114841035, SPATA31H1,
TEX53, SPDYE8, SPEM3, LRRC8C-DT, C8orf90, CFAP97D2, PVALEF, H3C14, CATSPERQ, MYZAP, MYH13, TLR8, NHLRC4, ZIC4, CBLN3, ANXA13, CALCA, NXPE4, NXPE1, LGALS7B, PGC, MRS2, SLC45A2, PROX2, LY6K,
ARMCX5-GPRASP2, UBE2QL1, TAS1R3, VCX3A, PIK3CB, PIWIL1, KCNT1, PLCB3, PTPRH, EDDM3A, CPD, SV2C, RETNLB, CLRN2, ANKRD63, HSPA1L, BPIFB4, SLC52A1, SULT2A1, TRADD, SPATA3, CDH19, AMIGO1, SYNC, CPO,
TIGIT, TMCC1, LRRC46, CCL25, TMEM132E, GNA11, ZNF132, CH25H, TCEA3, DNAH12, PHF2, KANSL1L, TSPYL4, CTSS, CA5A, HAND2, CD28, LAMB3, GBX1, LRRN4, NPY2R, SLC17A3, GOLGA8R, B4GALNT1, NDE1,
SH3GLB1, COL17A1, COL6A5, UGDH, KLK4, KDM2A, BEAN1, CTXN3, KCNV1, FCRLB, SIGLEC11, LRRC24, COL11A2, LCN15, RNF39, LVRN, GALK2, ADAMTS12, PSD2, MAGEC3, KIF12, GALNT9, PRSS23, OR14A2, SP6,
ASGR2, MYO16, KCNE2, CRX, RLN1, TTLL8, MCOLN3, MEIKIN, S100A1, SLC44A1, ATOH7, SLC39A11, SGMS1, FCN1, PSMA8, CIB4, MT1F, AMER3, DDX4, NUTM2D, MC5R, SKP2, AK4, KIF4B, ARL16,
PRSS53, BPIFC, TGM1, ADAM28, AHSG, SHISA3, GREM1, RPRD2, GRIK1, SLX1B, KCNK15, KCNB2, LTAP1, CHST13, GHRL, VPS54, DMAP1, CENPS, ANKRD35

Decreased expression (96):
NR1D1, TANK, LDHAL6A, CDH11, DDX55, GOLGB1, VKORC1, ARC, BMP2, CISH, NES, ZNF652, TMEM171, TMEM100, HRH4, KIRREL2, P3H1, RPL39, ATP6V1D, NME8, WDR82, HCRTR1, SPAM1, MTERF4, ADAM32,
TMEM176A, GUCA1B, TBX22, TMEM229B, PNPLA1, BEST2, ZNF527, RIPOR1, JPT2, RIPOR2, DYNLT2B, H4C5, C7orf57, MIA, TMIE, MBD4, TELO2, FAM43B, THPO, FARP2, CDK6, NHLRC1, STMP1, PLAG1, RIN1,
ANP32A, RASGRP3, ARG1, CD55, PTRH2, PLBD1, IGFBP4, SKAP2, C12orf56, SPEF2, DHRS12, PFN4, MRPS9, INSM1, RBM24, DENND2D, CRYBA1, ABCB1, FCN3, PLEKHM3, FOXJ1, CCDC39, ZNF613, PRSS27, FUT4,
CEP72, ABCA10, IL1RAP, DNAJC25, IPPK, ACTR10, R3HDM1, STXBP6, TATDN3, THEMIS2, ADD3, NRG4, SIK1, PEX11A, DIRAS1, NDUFB7, TMEM269, OBI1, KRTDAP, CCSAP, MBTPS1

Gene list: PEX12
peroxisomal biogenesis factor 12. This gene belongs to the peroxin-12 family. Peroxins (PEXs) are proteins that are essential for the assembly of functional peroxisomes. The peroxisome biogenesis disorders (PBDs) are a group of genetically heterogeneous autosomal recessive, lethal diseases characterized by multiple defects in peroxisome function. The peroxisomal biogenesis disorders are a heterogeneous group with at least 14 complementation groups and with more than 1 phenotype being observed in cases falling into particular complementation groups. Although the clinical features of PBD patients vary, cells from all PBD patients exhibit a defect in the import of one or more classes of peroxisomal matrix proteins into the organelle. Defects in this gene are a cause of Zellweger syndrome (ZWS). [provided by RefSeq, Oct 2008] (NCBI Entrez Gene Database, 5193)
